Organism: Rattus norvegicus
Source: Enrichr library DrugMatrix
Set type: genes differentially expressed in rat or human cells and tissues after a compound
Resource: https://ntp.niehs.nih.gov/drugmatrix/

Up-regulated or higher (321):
Apoe, Usf2, C1qb, F10, Ugp2, Csad, Psmb4, Gpat4, Samm50, Tgoln2, Alad, Naxd, Emc10, Tmcc2, Hrg, Cyp7a1, HSD3B, Vps4a, Reep6, Glod5, Son, Slc25a30, Acp2, Sars1, Lamp1,
Tmem214, C1qa, Abat, Urod, Cdv3l1, Abhd2, Apcs, Fahd2a, RGD1564906, Nupr1, Cbs, Rps3a, Nr1i2, Timm13, Exosc5, C13h1orf115, Cavin3, Dnlz, Ap2m1, Ndufs7, Exosc4, Gars1, Akr7a3, Farp2, Mrpl30,
Eif3h, Dgat2, Psmb7, Cops4, Pts, Ppdpf, Pgcka1, Mtdh, RGD1561181, Tspan31, Psmc4, Slc22a1, Cox19, Tmed9, Serpina10, Bag1, Wbp1l, Hexa, Pgap2, Diaph1, Nr1h3, Pxmp4, Adsl, Lypla2, Rpl23,
Cfl1, Asb8, Net1, Eif3g, Dnajc3, Stac3, Sdc2, Man2c1, Rpl29, Thap3, Tns1, Nop53, Rex1bd, Jade1, Arpin, Akap17a, LOC679725, Npepl1, Chdh, Mpnd, Ca3, Tmem150a, LOC364802, Vtn, Ctbs,
Hnrnpm, Rrbp1, Cuta, Vldlr, Acads, Ca5a, Comtd1, Smpd1, Lsm5, Park7, Ttc19, Atg12, Lipc, Bri3, Gstt1, Fcna, Chrne, Ppcs, Esd, Ascl2, Selenbp1, Rps19, Yars1, Pxmp2, Masp2,
Abcb11, Nme3, Churc1, Tst, Dynll2, Cdip1, Galnt2, Il6r, Psmc1, Hsd17b2, Sod1, Sult1a1, Proc, Prelid1, Mtarc2, Sephs2, Jtb, Agt, Spp2, Rbp1, Os9, Acaa2, Abcb6, Slc22a18, Macrod1,
Glrx3, Psmd2, Rpl10, Serpina3c, Rfc1, Hsd3b7, Tpt1, Klf9, Mrpl18, Mrpl28, Map2k5, Nme2, Psmd4, Eef1g, Irf7, Sgta, Apoa2, Kars1, Npc2, Asgr1, Rps6, Rnf2, Ndufa3, Dnpep, Macroh2a1,
Nfyb, Gps2, Clta, Atp5mc3, Mocs1, Mxd4, Gcgr, Mif, C5h1orf50, Rps8, Pacc1, Cope, Chchd3, C7h8orf82, Eef2, Ftcd, Gstt3, Inmt, Snrnp25, Alkbh3, Cfap20, Uqcrh, Ddx24, Mrpl43, Pbld1,
Acy1, Apoa5, Ccs, Mrpl27, Msx2, Trak1, Banf1, Mpst, Cox6a2, Rbis, Nlgn2, Fmo1, Gchfr, Stx5, Slc45a4, C1qc, Cyp2c6, Babam1, Cideb, Pecr, Plbd2, Cops2, Gabarap, Raly, Osgin1,
Pigr, Ldhal1, As3mt, Dcxr, Prph, Copz1, Pkp2, Itih3, Urah, Irak1, Dyrk2, Fibp, S100a4, Atp5f1a, Aspg, Xylb, Rnaset2, Lhpp, Ndufb7, Psme1, Ctsf, Hp, Stard10, Cldn3, Prr13,
Rpl39, Rack1, C3, Tln1, Sdf4, Serpina11, Mpp1, Tgm2, Plpp3, Mlycd, Tcp1, Cpn1, Pgls, Ip6k1, Ctsl, Cops6, Tyrobp, Slc22a7, Eif4a1, Ntmt1, Stmn1, Nomo1, Etfb, Abtb1, Acadl,
Nherf1, Man1b1, Trappc1, Hsd17b10, Haao, Use1, Fbxw5, Cisd3, Fads2, Dhrs3, Scarb1, Atp5mf, Npy, RGD1309362, Rpl12, Ang, Rps5, Ndufb10, Cyp4f6, Rnase4, Prodh2, Trim27, Rpsa, Nit1, Popdc2,
Isca2, Sat2, Rps15, Hspa8, Ahcy, Pgp, Amfr, Fetub, Pmpca, Khk, Akt1, Wsb2, Apoa1, Ndufs6, Zfand6, Rps11, Vdac3, Cars1, Glul, Rbbp7, Rpl32

Down-regulated or lower (279):
Aadac Aadat Abhd14b Abhd8 Abi1 Acadm Acadvl Acly Acox1 Acox2 Acsl1 Acsl4 Adamts1 Adh1c Adi1 Adora3 Auh Aifm1 Akr1c14 Akr1d1 Alb Aldh3a2 Aldh6a1 Amacr Apoc1
Araf Asic3 Tat Atp5mc2 Atp5pb Avpr1a Azgp1 Baat Babam2 Bkgd C18h18orf32 C4bpa C9 Carhsp1 Ccdc47 Ccl6 Cd302 Cdc42 Cdc50a Cdh1 Cdo1 Cept1 Cfi Chst10 Cisd1
Clpx Cmbl Cmc1 Cmpk1 Coa5 Comt Copb2 Cops9 Cp Cpb2 Cstb Cth Ctsc Cxcl12 Cyb5a Cycs Cyp1a2 Cyp2a2 Cyp2c11 Cyp2c22 Cyp2e1 Cyp3a18 Cyp3a23-3a1 Cyp51 Dab2ip
Degs1 Dhtkd1 Dlc1 Dnaja2 Dnase1l3 Uox Dpyd Dpys Dram2 Dstn Ehhadh Eif2s1 Eif2s2 Eif5 Emc2 Enpep Enpp3 Ephx1 Fabp1 Fabp7 Fasn Fbp1 Fgb Fkbp11 Fndc3a
G0s2 G6pc1 Gbe1 Gc Gck Gckr Gdi2 Gk Glyatl2 Gnb1 Gnpnat1 Grpel1 Gsta2 Gstm1 Gsta3 Hacl1 Hadh Hadhb Hao2 Hmga2 Hnrnpk Hprt1 Hspb8 Hspe1 Ibsp Icam1
Insig2 Itm2c Kank1 Kat2b Katnbl1 Kdelr2 Kgd4 Pnp Kynu Lamp2 Lamtor1 Lamtor2 Lcat Ldha LOC120101643 LOC685548 Lrp1 Mag Mal2 Manf Maob Marchf6 Mat1a Mat2b Mcee
Mgst1 Mpc1 Mrpl32 Mrpl53 Mrps24 Mrps5 Mrps7 Msmo1 Msrb1 Mtch2 Nap1l4 Napa Ndufa5 Ndufb11 Ndufb8 Nedd4 Nedd8 Nfe2l2 Nipsnap1 Nit2 Notch2 Nptxr Nr1h4 Nrep Nsdhl
Orm1 Otc P4hb Pabir1 Pck1 Pdia3 Perp Pfdn1 Pfdn5 Pgap6 Pgrmc1 Phb2 Pklr Plg Pmvk Pnrc1 Pon1 Ppa1 Ppp1r3c Prdx1 Prdx4 Prkd3 Prodh1 Psma1 Psma5
Psmb3 Rab38 Rab5if Rcl1 Rida Rmnd5a Rnls Rpl6 Rps17 Rps20 RT1-Da Sar1b Sc5d Scp2 Sdcbp Sdf2l1 Sec11a Selenof Selenop Serp1 Serpina3m Serpind1 Sert1 Shmt2 Slc10a1
Slc16a1 Slc19a2 Slc27a2 Slc38a3 Slc40a1 Smad5 Smim14 Snw1 Sod2 Spcs3 Srd5a1 Srsf11 Srsf5 Sub1 Suclg1 SULT1C1 Sult1e1 Swi5 Tbca Tfrc Timm23 Tln2 Tm9sf2 Tmbim6 Tmed2
Tmed7 Tmem126a Tmem14c Tmem176a Tmem205 Tmem256 Tmem50a Tmpo Tmt1a Tram1 Tsc22d1 Tsku Tspan12 Ttn Txn1 Txndc12 Txnip Ubl3 Ubqln1 UGT1A6 Ugt2b15 Upb1 Uqcc2 Uqcrc2 Uso1
Vps29 Zfp36l1 Zfyve21

Gene set: Triacetin-1200 mg/kg in CMC-Rat-Liver-1d
